Monocytes Familial Hypercholesterolemia Statin GSE126352 1
Homo sapiens, Enrichr library RNAseq Automatic GEO Signatures Human

Study: GSE126352
Set type: genes differentially expressed between conditions of a GEO RNA-seq study

Up-regulated or higher (250):
DCXR, ABHD12, SASH3, RP11-264F23.1, MNT, NIPSNAP3A, ABHD2, SGSH, GRK2, CD79B, PFDN1, TESC, UBALD2, SCO2, JAK3, OTUD7A, DYSF, ITGA9, SVBP, JOSD1, CDKN2D, CCDC134, ELMO2, HLA-E, DDX24,
ZBTB10, CYP4F22, MEF2D, ADCY3, UBXN1, NHERF1, BAP1, INSIG1, PKN1, NYNRIN, RNF11, SERPINA1, TMEM167B, NINJ2, P2RY2, GSN, MAP2K3, MTPN, RASSF5, NEIL3, C19orf38, PIK3CG, ZNF703, PSMB7, MYO7B,
PGAM1, CPNE1, PLAGL2, RALY, CDK2AP2, RP11-476B13.2, IRF2BP2, RHOC, SH3BP1, HLA-DQB1, SYNGR2, LSP1, KCNAB1, SIPA1L2, PRMT2IP, MARCKSL1, CBLN3, COMMD7, PPIF, FMNL1, POLR2M, HLA-DPB1, LYN, HLA-C, IFI27L2,
MAP1LC3B, NFIL3, CMPK2, MXD3, KCTD15, RPS19, FAM86FP, PPDPF, JMJD6, VPS37B, ALDH4A1, EXT2, CD300LF, IDI1, TLE5, RNF187, H1-0, ISCU, CDKN1B, BCL3, SLAMF1, JUNB, PORCN, TSHZ1, ORAI1,
RFNG, RASAL3, IER5, TUBA1A, SLC15A3, GADD45B, CPEB4, EBP, FLOT2, UBTD1, STXBP2, TIMP1, XBP1, TBL3, ALDOC, ADAM9, ATXN1L, ARID5A, CMTR1, MKNK2, SELENOK, SCCPDH, ZC3H12A, FAHD2A, SF3B2,
RP11-343C2.11, ADRB1, NINJ1, BLVRA, RIC8A, MED30, CBX4, SRGAP2D, BTN3A2, ATF4, UBE2J1, TATDN2, FADS2, KCNMA1, HSF1, ISG15, MARCO, FBP1, PSMD3, CSRNP1, VPS51, PSAP, LEMD2, ATP6V1F, ADORA1,
MRGBP, MIDN, ATP6V0D1, ZNF687, TENM4, ZNF628, PDZD8, CDC42EP4, UHMK1, RP11-466H18.1, ADAM8, TUBA1B, RBMXL1, OSBPL8, VDR, SNN, L3MBTL3, PLEKHF2, PTP4A2, SCRN1, LAMP1, CA2, CSGALNACT1, SNU13, FZD1,
GRINA, ODC1, CAVIN2, HLA-A, PSMD13, MX1, NAPA, TOM1, PPBP, RTCB, XYLT1, UNC119, RELB, GAA, RAPGEF1, URM1, WDR74, SPI1, LY6E, SRGN, RAP2B, F8, MAP7D1, BRPF1, RP11-673C5.1,
KLF16, MVB12B, NDUFS6, VCL, DFFBP1, RHOG, AKR1B1, UAP1L1, CTC-435M10.3, FPGS, OAS3, CLTB, IFITM2, PF4, PIM3, DENND1C, KCNAB2, STK32C, TNFSF12, CYFIP2, PLAUR, YOD1, ZMIZ1, ATP5F1A, DDA1,
ICAM3, BCL2A1, TLE3, SEPTIN9, ARL8A, TOMM7, RIOK3, VEGFA, FAM8A1, EHD4, RAB8A, CBX6, PTPN1, TMEM183A, HMGA1, CUEDC1, SMARCB1, CIC, RFLNB, LYNX1, CPSF1, IRF2BPL, PQBP1, UBE2F, FAM53C

Down-regulated or lower (250):
AC005154.8 AC007875.2 AC010150.1 AC024560.3 AC090286.2 AC098614.2 ACTR3B ACVR2B ADGRL1 ADORA3 AGAP5 AGAP6 ALKBH1 AMPH AMZ2P2 ANAPC4 ANKH ANKRD19P APH1B APOL2 ARHGAP6 ARL17A ARMC10 ARPC3P1 ASMT
ATP1B1P1 ATP8A2P2 BBIP1 BMS1P1 BMS1P2 BP-21201H5.1 BRD7P4 BTF3P7 BX004987.1 C10orf88 C8orf44 CACNB2 CCDC127 CCDC80 CENPUP2 CHRNB2 CICP16 CNNM2 COL17A1 CRYZP1 CSNK1G2P1 CSRNP2 CSTF3 CTC-260F20.3 CTD-2006C1.13
CTD-2165H16.3 CTD-2245F17.3 CTD-2666L21.1 CTHRC1 CUZD1 DCBLD2 DCTN5 DDX11 DENND4C DOCK4 DOP1A DRC2 DSTNP1 EED EFHD1 ERMP1 ERP27 EYA3 FBXO38 FBXW4P1 FCF1P7 FILIP1L FKBP9 FN1 FNDC5
FOLR1 FRMD4A FRMD4B FSAF1 GAPDHP61 GIMAP8 GJA1P1 GJA9 GOLGA5P1 GOLGA8K GPR18 GSTM4 GTF2E1 GTF2IP1 HCFC2 HNRNPA3P11 HPN IGIP INTS6 KCNRG KCNV1 KCTD9 KCTD9P1 KIAA0753 KIN
KMT5B L3MBTL4 LAMA4 LINS1 LOC102723475 MAP3K7CL MDM2 MEGF11 MPZL3 MRPS10P2 MSANTD2 MTND4P23 NEB NIPA1 NOL11 NTPCR NUTM2E NVL OR11A1 OTUD4P1 PCDH15 PCNX4 PDCD6IPP1 PDSS1P1 PKDREJ
PLEKHA8P1 PLG PLGLB2 PMM2 POLI POLR2J3 POTEI PPL PPP5C PTRH2 RAB11FIP1P1 RAB15 RASA4 RBMS1P1 RP11-106E7.1 RP11-115L11.1 RP11-176H8.1 RP11-308D16.2 RP11-311B14.1 RP11-332O19.2 RP11-46A10.6 RP11-46A10.8 RP11-514P8.6 RP11-677N16.1 RP11-697N18.1
RP11-697N18.3 RP11-793H13.12 RP11-87N3.6 RP11-950K24.2 RP3-340B19.5 RP3-382I10.7 RP5-966M1.5 RP5-966M1.7 RPL21P123 RPL23AP82 RPL5P11 RPL5P4 RPL9P32 RPL9P33 RPS12P26 RTL5 RWDD4P1 S100PBP SCRG1 SCYL3 SDCCAG8 SEPTIN11 SERPINI2 SEZ6 SGMS2
SH3GL1P1 SH3GL1P2 SLC22A5 SLC26A1 SLC30A6 SMC1B SPDYE1 SPDYE15 SPDYE16 SPDYE2 SPDYE5 SPIN3 SPOP ST3GAL6 SULT1A3 SUSD5 SYCP3 TAFA2 TAMM41 TAS2R3 TASOR2 TMED6 TMEM220 TNFRSF19 TNFSF14
TNPO1P1 TPM3P7 TPT1P10 TRGV1 TRGV7 TRIM13 TRPM4 TSHR UBAP1L UPK3BL1 USP32P2 USP45 UTP6 VAV2 WDR49 WDR89 WNT4 XBP1P1 XRRA1 ZFYVE16 ZNF17 ZNF175 ZNF182 ZNF197 ZNF253
ZNF28 ZNF415P1 ZNF441 ZNF484 ZNF514 ZNF559 ZNF585A ZNF585B ZNF606 ZNF611 ZNF613 ZNF619 ZNF623 ZNF624 ZNF700 ZNF701 ZNF717 ZNF780A ZNF780B ZNF785 ZNF790 ZNF808 ZNF826P ZNF91 ZZZ3
